# Evidence O-Methylation Capabilities Ribosomes GSE105248 1

Organism: Homo sapiens
Source: Enrichr library RNAseq Automatic GEO Signatures Human
Set type: genes differentially expressed between conditions of a GEO RNA-seq study

Up-regulated or higher (250):
ABCC3, ABCG1, ABHD8, ACADS, ADAMTS1, ADAMTS16, ADAMTS8, ADAP2, ADGRA2, ADGRG3, AGRN, AKR1C1, AKR1C2, AKR1C3, AL034550.1, ALG1L13P, ALPP, ALS2CL, AMOTL2, ANKRD9, ANXA6, APOL2, APOL6, AQP1, ARHGEF18,
ARTN, ASNS, ASS1, ASZ1, ATF3, ATF4, ATP8B2, B4GALNT1, BBS1, BCAR3, BST2, C10orf95, C1RL, C21orf58, C22orf39, C22orf46P, C5AR2, CARD14, CARS1, CASP1, CASP10, CASP4, CAVIN1, CAVIN3, CCDC32,
CCN1, CCN5, CCND3, CCNL2, CD82, CDC42BPG, CDH24, CDHR4, CDKN1A, CDKN1C, CH507-42P11.8, CITED4, COL18A1, COL4A1, COL4A2, COL7A1, CPT1B, CRISPLD2, CROCC, CRYBG2, CTB-134H23.3, CTD-2105E13.6, CYP26B1, DHCR24, DMBT1,
DNMT3B, EHBP1L1, EIF4BP3, EIF4BP7, ELAPOR1, ELF3, EPAS1, EXD3, F11R, F2RL3, FAM114A1, FAM133DP, FAM43A, FBL, FGFR4, FIBCD1, FOXQ1, FRMD4B, FSTL3, FSTL4, FZD10, GABARAPL1, GADD45B, GALNT2, GALNT9,
GAS6, GLP2R, GSN, GYG2, HES4, HMG20B, HMOX1, HNRNPA1P7, HTR1D, IL11, IL20RB, IL7R, INSL4, JDP2, JUNB, KCNG1, KCNJ18, KCNJ6, KIAA1210, KIF26A, KMT5C, KRT17, KRT17P1, KRT17P2, KRT17P3,
KRT8, KRT81, KRT86, KRT8P3, KYAT1, LAMB3, LDLR, LFNG, LIF, LINC03040, LRRC8A, LSS, MAFK, MCF2L, MED24, MEFV, MEIS3, METRNL, MFSD12, MGAT4B, MGLL, MMP15, MPZ, MRC2, MSLN,
MVD, MVK, MYO1G, MYOM3, NCCRP1, NCF2, NES, NKD2, NOP53, NPM1P27, NPR1, NR4A1, NTN1, NUPR1, OLFM1, P4HA3, PAPLN, PAPPA2, PARP10, PCK2, PCSK9, PDGFRB, PHGDH, PHLDA3, PHTF1,
PIEZO1, PIK3CD, PITPNM1, PLA2G3, PLEKHG5, PLXNB1, PORCN, PPP6R2, PRKCE, PRKCH, PTENP1, PTPRU, PYGM, QPCTL, RAET1E, RARRES2, RHOB, RHOF, RHPN2, RIMBP3C, RNF10, RP11-1016B18.1, RP11-111F16.2, RPLP0P6, RPS2P52,
RPS6KA2, RPS9, S100A14, SCARA3, SCARA5, SEL1L3, SERINC2, SH3TC1, SIK1, SLC12A7, SLC25A6, SLC33A2, SLC35E2A, SLC43A2, SLC7A5, SLC9A3, SNX9, SPACA6, SPHK1, SPINK5, STAT5A, SULT1A2, SULT1E1, TBC1D2, TBC1D26,
TINAGL1, TINCR, TM4SF19, TMEM132A, TMEM154, TMEM190, TNFAIP2, TNFAIP3, TNFSF9, TOGARAM2, TRIM29, TRIM5, TRIM73, TRIML2, TWF2, UNC13D, UNKL, UPP1, USH1C, WNT9A, ZBED1, ZC3H12A, ZFP36, ZNF215, ZNF713

Down-regulated or lower (250):
TIMM9, POLR3C, ABCC4, H2AC6, HLF, CCDC138, RGPD5, DNAAF3, GNAT3, NPAS3, ADGRL2, H2AC13, OXNAD1, SBDSP1, PDE8B, RPP40, SENP7, ARRDC4, MTX3, POT1, ALDH3A2, STAMBPL1, H2BC18, ZMYM6, BMS1P7,
CCDC169, GEMIN5, ATE1, RIOX2, H2BC27P, MARCHF1, PDE3B, SEMA3C, FIG4, TMEM198, GBA1LP, PFKFB2, BOD1, TATDN1, HIPK3, H4C4, HLTF, DPYD, CGRRF1, ME2, PUS10, CMSS1, RP11-1280N14.3, LRIG3, FBXL17,
GNG2, SMG1P5, TMEM205, CDC14B, TRMT13, MXI1, METTL5, RGPD6, MEST, LRPPRC, SPDYA, PBX1, SLC22A23, GNAQ, EIF5, TXNIP, DUSP12, SCML2, CCDC112, HOXA13, GNL2, NSMCE3, PTBP2, RPF2, THAP9,
RPL23AP82, NID2, FOXP2, RASGRF2, ADAM32, CTC-429P9.4, PRPF3, C5, DCAF17, RFESD, IPO8P1, SYCP3, CCNT2, ZNF768, NAA25, AL161905.1, LSMEM1, INPP4B, H1-2, POLR1F, HS6ST3, RPL23AP7, H4C3, ZCCHC7, PALS2,
SKA3, ADAM9, H3C2, THAP10, SETBP1, TSEN2, POLR1B, H4C5, TCTN1, CHURC1-FNTB, IFRD1, UBE2D2, IFT38, PPIF, PEX1, ZSCAN21, BABAM2, UBC, ADGRL4, CDK8, PPP2R2A, PARD6A, NOL10, SEPSECS, C4BPB,
ZNF521, TMTC2, RCOR2, MLF1, BMP5, LZIC, B4GALT6, USH2A, SPRY1, RP9, DNAAF2, RNF138, PTCD2, NGRN, NFXL1, ACAD11, ENOX1, RTRAF, DIAPH2, SCN9A, CFAP97, FARSB, C4B, POLR3G, PCSK1,
FAF1, DYRK4, ARHGAP28, PLXDC2, MMP13, PTPN2, XK, CCDC152, INTS13, C17orf75, ID2, FSD1L, ARHGAP5, CD55, ZCCHC4, LURAP1L, ZNF770, STXBP5, CDIN1, EPHA4, AC016739.2, PALM2AKAP2, ZC3H14, NUFIP1, FRYL,
DCLRE1C, CACNA2D1, RIOK3, LAMA4, AF011889.5, NRP1, AHR, PRKRA, ATG4C, CACHD1, ZNF641, PSTPIP2, TXNDC16, CFAP263, ERP44, KCTD12, KCMF1, CCDC7, DGKE, H2BC14, TRDMT1, CHN2, SLITRK5, ZC3H8, NR1D2,
H2AC16, H2BC5, ORC3, BORA, TYW5, SLC36A4, ZNF473, DOCK4, RPAP3, IFIT1, H2AC18, TMEM128, IER5L, LRRC37B, EPHA7, H2AC17, PARL, ZNF639, GTPBP10, RP11-437B10.1, RAD18, EIF4EP2, SDHAF3, LRRK2, C21orf91,
SLC25A36, ACTL8, PPDPFL, RAD50, LHFPL2, DDX18, RCHY1, RP1-34B20.21, TFB1M, ZNF438, PARP4, DLX1, SGO1, MRPL1, BKGD, PSD3, TPBG, KRCC1, SCCPDH, TNIK, TNC, RP11-345J4.5, CLEC2B, HMGCL, CD36

Study: GSE105248
